# CRCGN015_MCF10A_48H:O09

Organism: Homo sapiens
Source: Harmonizome dataset Carcinogenome Chemical Perturbation Carcinogenicity Signatures
Set type: small molecule perturbation
Association: gene-small molecule perturbation associations by differential expression of gene following small molecule perturbation
Measurement: gene expression by L1000 assay

indometacin 11.07 um perturbation at 48 h in MCF10A (Carcinogenome)

Increased expression (6):
- HBA1 (hemoglobin subunit alpha 1)
- FBXL12 (F-box and leucine rich repeat protein 12)
- WASF3 (WASP family member 3)
- GET1 (guided entry of tail-anchored proteins factor 1)
- DYRK3 (dual specificity tyrosine phosphorylation regulated kinase 3)
- PACSIN3 (protein kinase C and casein kinase substrate in neurons 3)

Decreased expression (10):
- CRK (CRK proto-oncogene, adaptor protein)
- CCDC86 (coiled-coil domain containing 86)
- OGFOD1 (2-oxoglutarate and iron dependent oxygenase domain containing 1)
- KIAA0319L (KIAA0319 like)
- GLTP (glycolipid transfer protein)
- SOWAHC (sosondowah ankyrin repeat domain family member C)
- STAT1 (signal transducer and activator of transcription 1)
- DIP2A (DIP2 acetate--CoA ligase A)
- UNKL (unk like zinc finger)
- PRPF4 (pre-mRNA splicing tri-snRNP complex factor PRPF4)
